# CPC016 A375 6H-geldanamycin-10.0

Organism: Homo sapiens
Source: Enrichr library LINCS L1000 Chem Pert
Set type: genes differentially expressed after treatment with a drug or compound
Resource: https://clue.io/

Up-regulated or higher (53):
ACTN2 ALDOB AMIGO2 ATG4B ATP11B AURKA BATF BSPRY C5 CCDC144A CCL25 CDHR1 CDV3 CENPC CNGB3 CNTN1 CORO1A CORT CRBN DCUN1D4 DICER1 DSG2 DTL EML3 ENSA
EPAS1 EPN2 FBN1 FNBP1 GAPDH GID8 HSD17B11 HSP90B1 HSPH1 IGHM JUN MAPKAPK5-AS1 MNAT1 NREP OSER1 PHGDH PLS1 POLG2 PPP1R14B PRB1 PRDX3 PTK2B RITA1 RPA2 TMEM258
TPM1 UBE2L6 ZNF586

Down-regulated or lower (14):
- ALOX5AP (arachidonate 5-lipoxygenase activating protein)
- AMDHD2 (amidohydrolase domain containing 2)
- APPBP2 (amyloid beta precursor protein binding protein 2)
- ATP9A (ATPase phospholipid transporting 9A)
- BCLAF1 (BCL2 associated transcription factor 1)
- BEND5 (BEN domain containing 5)
- CARMIL1 (capping protein regulator and myosin 1 linker 1)
- CDC25B (cell division cycle 25B)
- GOLPH3L (golgi phosphoprotein 3 like)
- HIP1R (huntingtin interacting protein 1 related)
- HTR3A (5-hydroxytryptamine receptor 3A)
- ITCH (itchy E3 ubiquitin protein ligase)
- NTRK2 (neurotrophic receptor tyrosine kinase 2)
- RAB3GAP2 (RAB3 GTPase activating non-catalytic protein subunit 2)
